# CPC006 NCIH596 6H-BRD-K49371609-0.09

Organism: Homo sapiens
Source: Enrichr library LINCS L1000 Chem Pert
Set type: genes differentially expressed after treatment with a drug or compound
Resource: https://clue.io/

Up-regulated or higher (80):
HNRNPA3, HTR5A, OPRM1, GGCX, JPT2, SH3BP5, SLC26A1, KCTD12, LAMC3, DDX28, ACSF2, CERS4, CLDN7, GPRASP3, EFCAB11, NPC1, TEDC2, MEAK7, ARMC9, NPM1, ITIH4, IL17RC, NPRL3, PODNL1, COPS8,
MAP7D1, PLEKHH3, ZNF395, TBC1D1, CA4, AAGAB, TAPBPL, IL27RA, KLK13, TMT1A, ATP2C1, MTMR8, CROCCP3, ETF1, PRKCI, NOS3, PTPRC, CAPN10, TAFAZZIN, BHLHE40, FGA, RASA1, AMDHD2, EHMT1, KRIT1,
AFF1, HDAC6, LAMB4, NRG1, KRT5, COPS7B, EGF, NQO2, FBXL12, ENPP1, PIGF, CCR1, CCL5, LMO4, ALG12, FAM234B, FBXO9, NFIB, ATP5F1D, RREB1, TMCO1, IPPK, LRPAP1, CLCNKB, ASAP2,
GCLC, CDC14B, CBFA2T2, CACNG4, ATXN10

Down-regulated or lower (48):
- UBE2J1 (ubiquitin conjugating enzyme E2 J1)
- INPP1 (inositol polyphosphate-1-phosphatase)
- FLOT1 (flotillin 1)
- BCAT2 (branched chain amino acid transaminase 2)
- HSPH1 (heat shock protein family H (Hsp110) member 1)
- RXYLT1 (ribitol xylosyltransferase 1)
- CHIC2 (cysteine rich hydrophobic domain 2)
- HBB (hemoglobin subunit beta)
- AICDA (activation induced cytidine deaminase)
- CDH1 (cadherin 1)
- ADH5 (alcohol dehydrogenase 5 (class III), chi polypeptide)
- IGHM (immunoglobulin heavy constant mu)
- ARL1 (ARF like GTPase 1)
- DUSP1 (dual specificity phosphatase 1)
- PFKL (phosphofructokinase, liver type)
- IPO13 (importin 13)
- NUP93 (nucleoporin 93)
- ADGRE5 (adhesion G protein-coupled receptor E5)
- SPOCK3 (SPARC (osteonectin), cwcv and kazal like domains proteoglycan 3)
- PUM2 (pumilio RNA binding family member 2)
- EPB41L2 (erythrocyte membrane protein band 4.1 like 2)
- ZNF79 (zinc finger protein 79)
- CSTF2T (cleavage stimulation factor subunit 2 tau variant)
- ZNF586 (zinc finger protein 586)
- EIF4EBP1 (eukaryotic translation initiation factor 4E binding protein 1)
- LYRM1 (LYR motif containing 1)
- ALDH4A1 (aldehyde dehydrogenase 4 family member A1)
- ARHGAP32 (Rho GTPase activating protein 32)
- DIAPH1 (diaphanous related formin 1)
- BABAM2 (BRISC and BRCA1 A complex member 2)
- PSMD2 (proteasome 26S subunit ubiquitin receptor, non-ATPase 2)
- CRIPT (CXXC repeat containing interactor of PDZ3 domain)
- ARHGAP33 (Rho GTPase activating protein 33)
- SASH3 (SAM and SH3 domain containing 3)
- STAT5B (signal transducer and activator of transcription 5B)
- ARFRP1 (ARF related protein 1)
- COL9A2 (collagen type IX alpha 2 chain)
- MELK (maternal embryonic leucine zipper kinase)
- PSME2 (proteasome activator subunit 2)
- AP3S2 (adaptor related protein complex 3 subunit sigma 2)
- EAF2 (ELL associated factor 2)
- RNH1 (ribonuclease/angiogenin inhibitor 1)
- ACAA1 (acetyl-CoA acyltransferase 1)
- CORO1A (coronin 1A)
- DKK3 (dickkopf Wnt signaling pathway inhibitor 3)
- CD7 (CD7 molecule)
- CNOT6 (CCR4-NOT transcription complex subunit 6)
- TIMP2 (TIMP metallopeptidase inhibitor 2)
